CPC016 A549 24H-mammea a/ba + a/bb-10.0
Homo sapiens, Enrichr library LINCS L1000 Chem Pert

Set type: genes differentially expressed after treatment with a drug or compound
Resource: https://clue.io/

Up-regulated or higher (20):
ADA, ADGRF5, CAMSAP1, CANX, CASP6, CDK10, CLSPN, CRYGB, CRYGC, FERMT2, GNL3L, GRID2, HNRNPDL, HRH3, MLEC, MPC2, MRPS2, OLFML2B, OTUB1, SLC35F2

Down-regulated or lower (60):
APOA1, MIS18A, PPIA, EPHA3, KIF22, CDC14A, EIF3H, LPCAT4, XK, CDC14B, AK2, GUF1, API5, IL17RC, MELK, ATXN7L1, SOX11, ARRB2, UBE3C, CLIP1, IGFBP1, REEP4, CCDC81, ATXN10, HLA-DRA,
CCKBR, ENPP1, AURKA, CTRB2, P2RY14, WSB2, AQP1, IMPG1, DPF2, SEC63, FAM234B, TMEM230, APMAP, PKLR, PTMA, IGHM, CD68, DMAC2, LOC644450, MVB12B, RBCK1, CAPN6, MBNL1, NPEPL1, TLL2,
PAGR1, CD7, APEH, AGL, P2RY2, GID8, BCL10, DCAF6, PPFIBP2, KXD1
